Gene list: BE-16-VM54_10uM
Species: Homo sapiens
Database: Harmonizome dataset NIBR DRUG-seq U2OS MoA Box Gene Expression Profiles
Description: Dose=10uM, Carbidopa, Dopa decarboxylase inhibitor targeting DDC (Novartis, 34359)
Link: https://pubchem.ncbi.nlm.nih.gov/compound/34359
Set type: drug perturbation
Association: gene-drug perturbation associations by differential expression of gene following drug perturbation
Measurement: gene expression by RNA-seq

Increased expression (22):
- SPCS1 (signal peptidase complex subunit 1)
- RPS16 (ribosomal protein S16)
- MYL2 (myosin light chain 2)
- TGFB1I1 (transforming growth factor beta 1 induced transcript 1)
- CST3 (cystatin C)
- CD59 (CD59 molecule (CD59 blood group))
- UCK2 (uridine-cytidine kinase 2)
- CDC20 (cell division cycle 20)
- VAPA (VAMP associated protein A)
- UBC (ubiquitin C)
- SNU13 (small nuclear ribonucleoprotein 13)
- RRP9 (ribosomal RNA processing 9, U3 small nucleolar RNA binding protein)
- TNNT1 (troponin T1, slow skeletal type)
- PCOLCE (procollagen C-endopeptidase enhancer)
- SF3B6 (splicing factor 3b subunit 6)
- JUN (Jun proto-oncogene, AP-1 transcription factor subunit)
- CORO1C (coronin 1C)
- CD151 (CD151 molecule (Raph blood group))
- TPM2 (tropomyosin 2)
- LMNA (lamin A/C)
- TMPRSS9 (transmembrane serine protease 9)
- CKLF (chemokine like factor)

Decreased expression (65):
JPT1, BLOC1S4, COX17, JTB, SERPINE2, DGCR6L, RPS8, URGCP-MRPS24, U2SURP, XPC, BEX4, RPL10A, DLL3, RPSA, AGPAT1, RPL7A, HNRNPDL, SERF2, GSDME, GGCT, DCTN4, PLIN4, MEF2D, HEBP1, ACTL6A,
RPL3, CLPTM1L, GEMIN7, COG8, SF3B1, COPG1, ANAPC11, PIGC, NDUFB2, ANP32A, SNN, CLSTN1, GPAT4, MRPS16, KANSL3, ERGIC3, LCAT, NEDD4L, COA4, CHIC2, EIF3D, RPS6, SMIM13, CHCHD5, RPL30,
GTSF1, SPNS1, ANXA5, EPB41L5, TMEM219, UMAD1, RPS3A, NUDT11, ADA, GABARAP, RPL19, UBL5, ORMDL1, ASCC2, PSMA1
